Organism: Homo sapiens
Source: Enrichr library LINCS L1000 Chem Pert
Set type: genes differentially expressed after treatment with a drug or compound
Resource: https://clue.io/

Up-regulated or higher (30):
ACTL7A, ADH5, ANP32A, ASCL1, ASRGL1, C2CD5, CDH3, CDHR1, CYP2W1, DBH, DCAF10, EI24, EPOR, ERLIN1, ESR1, FBXO9, FERMT2, FRMPD1, GRID2, IL27RA, MAIP1, NEU2, NRTN, PNLIPRP2, PTK2B,
RBM15B, SNCA, ULK2, WASHC3, WWC2

Down-regulated or lower (4):
ATP6V1D STAT5B CYP1A1 APC2

Set: CPC012 PC3 24H-BRD-K68588778-10.0
